# hydrocortisone homo sapiens keloid scar gds3071 chdir

Organism: Homo sapiens
Source: Enrichr library Drug Perturbations from GEO 2014
Set type: genes differentially expressed after treatment with a drug or compound
Resource: http://www.ncbi.nlm.nih.gov/geo/

Up-regulated or higher (1249):
AI743727, TPI1, AKT3, AAK1, FAM20C, MAGT1, XYLT1, ADD1, CHIC2, ARL4C, TCF4, SOCS2, 241400_AT, PJA2, BAALC, SLC4A7, CCDC80, SQSTM1, ATF5, EGLN1, PXDC1, HSP90AA1, USP9X, LRP12, MTCL1,
LMNA, UHRF2, TMEM106B, SEC24D, NDRG1, TUG1, CA12, RGMB, PTPRK, FOXF2, AIMP1, BCL10, PABPC3, BROX, RHOJ, RRAS2, RNF13, PYGL, CSNK1A1, MIR22HG, FBXW2, NFIX, ADCY7, ZFAND6, SUMO2,
SETBP1, NREP, GLIPR1, CDC42BPB, TENM2, TRIM8, RRBP1, RASSF2, MDFIC, RCN1, ASPH, NRAS, OSBPL8, STAC, CDC42EP3, TPBG, CYBRD1, HLA-C, ABI3BP, HYCC1, PXDN, MFAP5, UBA2, YY1, WNT2,
CNN2, SPTAN1, ASPN, GREM1, LOC441461, ANKH, CALM2, ALDH1B1, SLIT3, POPDC3, PLOD1, GALNT10, CAVIN1, OPTN, PRNP, GPBP1L1, GREM2, SIAH1, IMPDH2, PDE1C, SERPINB7, AA424567, FBXL5, NOTCH2, CPQ,
E2F7, GNPTAB, MSL1, SEPTIN11, KIAA0232, NFASC, GOLGA8A, CBX3, ROBO1, LOXL4, HNRNPA3, SSTR1, GPX4, RUNX1T1, OS9, SPP1, KIF1B, COL8A2, QSER1, MATR3, HNRNPA2B1, RPS20, HLA-F, CITED2, WDR1,
WSB1, BICRAL, CRLF1, SLC3A2, MIMS2, TMEM14B, DIPK2A, HNRNPD, PGRMC2, ROBO2, SACS, PRKCSH, LOC100506621, CHSY1, GNAS, PTP4A1, PRDX4, NIBAN1, UBE2K, PAMR1, GABARAP, HMCN1, PSIP1, EFR3A, WASF3,
TPM1, KRAS, KCNMA1, MACF1, PPP1CB, ATP6AP2, FUT8, VEGFC, YIPF5, LAYN, SRSF9, SULF1, PCOLCE, RPL6, LRRC17, MFAP2, GNA13, HSPA1A, ZMYND11, CAP2, IL6, AA133285, PTPN14, SERINC5, RDH10,
MIR31HG, GAS5, AK5, FNDC1, MAML2, TSHZ1, TADA3, DDX59, EHD2, MKNK2, AW182675, CMBL, VKORC1, FBLN1, MAP4K5, HNRNPK, TOR1AIP1, ENC1, AMIGO2, EPG5, JUND, TSPAN3, ADAMTSL1, MFAP4, AFF3,
MEDAG, PLEKHA5, PRKAR1A, CD81, PLK2, AUTS2, LIMS1, RSU1, LOC100128178, LGR4, QSOX1, LRP1, AI435399, BICC1, GANAB, ACKR3, DYRK2, ZBTB18, MEIS1, PFKP, TASOR2, PER2, SS18, ACTN1, BLOC1S6,
SP3, CTBP2, SPIRE1, FHIP2A, DKK3, FLRT2, ANKRD37, LDB2, IFI16, ITGA7, MKX, JADE1, SLC39A14, CTNNA1, JUN, FBXL7, TRIM59, EPB41L3, LTBP2, SELENOF, CFAP97, ATP2B4, GLS, AW207243, AL117454,
PPP2R5C, MOB1B, SHISA5, CCNY, PTBP2, AOPEP, PPP1R12A, SYNJ2, UGCG, PGK1, P4HA2, NMI, SLC6A6, DACT1, EEA1, ESYT2, PPP3CB, RP9P, ATG12, WAC, PLXNB2, GASK1B, VIM, AW024350, MAP7D1,
HDAC2, HIVEP2, RND3, ACTR3, LTBP3, FTL, CBLB, VEZT, TKT, DVL3, GNG12, ADNP, SMURF2, PTBP3, MDM2, ALPK2, KPNA4, BF001514, FBLIM1, PRRX1, TXNDC5, MAF, GATA6, LHX9, STK32B,
RBPMS, HNRNPU, PLS3, TMEM200A, GXYLT2, MYL9, 228478_AT, ZFX, FOXP1, PPP1R3C, LOC284219, OLFML3, RPL11, LARP6, MYLK, ADAMTS6, NMT2, PHGDH, RALGPS2, MINDY3, MALT1, MED29, CNN1, SMAD4, PICALM,
ATP8B1, LOC100132891, PHLDB2, HSPB7, SHB, MXRA5, KCTD7, PSG5, OSBPL3, CAPZA2, H3-3B, RNF11, C1GALT1, H2AZ2, NBL1, DIPK1A, ZNF292, RANBP9, ANKRD12, PDE4C, RIOK3, CDC50A, ZBTB41, FLNA, LRRC8D,
CAPZB, MTHFD1L, FZD8, STAU1, PCNX1, TWF1, SMIM15, 239336_AT, CASC3, TPT1, HSP90AB1, TMEM47, GSE1, HK2, CBX1, DR1, ITGB8, ACLY, UBE2B, PRKD3, KLF10, SLC1A5, TENT5A, PRMT2, LOXL1,
RC3H2, PKD2, BST1, NDST1, PRKACB, HAS2, PCBP1, ADAMTS5, ARL1, TAGLN, NIPAL3, NR1D2, ASNS, SERINC1, HSPG2, HMGN1, TMEM167A, ESM1, EBF1, SLC16A1, FNDC3B, AK025143, F2R, HS3ST3A1, MSANTD3,
NRBF2, TERF2IP, FZD7, LAMA4, NAA50, AJUBA, NPTN, BC042832, RAB23, RAB12, TIMP2, CD248, MAPK1IP1L, MFGE8, SKIL, VCAN, AVPI1, XPOT, ARHGEF2, SYTL2, LSM14A, ARHGAP5, N4BP2L2, SLC7A11, CEMIP,
STAG2, USP32, PRDM1, YY1AP1, GPC1, LITAF, HSPA13, CLDN11, ENPP1, BNIP3L, SLC9A1, SLC2A3, ARHGAP1, PDGFRB, TGFB1I1, DBN1, IRF2BPL, ZNF148, SH3PXD2A, LRPAP1, MCFD2, FZD6, COL1A2, ALDH1L2, F3,
QKI, SLC8A1, PSG9, SAMD9, TTC28, ATP13A3, ATF4, CNST, PRPSAP1, THY1, SCARB2, ATXN1, MARS1, RAP1B, PKD1P1, IPO5, CCPG1, FAR1, TNFRSF11B, ADAMTS12, RELA, AW025980, PTGS1, FMN2, AL353942,
MAP3K7CL, ARMCX2, TRAK1, NOL12, PTGFRN, PPP2R5E, SMAD5, TBL1XR1, ISCU, ZCCHC24, PRR16, ADAM33, PCNP, CREB3L1, WDR82, DST, EFEMP2, TRAPPC3, RAB11A, GPNMB, LOXL2, TLE4, RAB2A, GBP1, PUM2,
POM121C, RCC2, COL5A2, MARF1, GPI, PPP2R3A, PAIP1, COL16A1, WDR26, DSE, ST13, KLF12, ERP29, USP22, P4HB, ZMAT3, LRRFIP1, MARK3, SKI, RBFOX2, TRIB3, TSPAN13, ARHGAP29, SERAC1, CD9,
ARHGEF40, PRKACA, NGF, DDX17, IRX3, SUN1, PREPL, EIF4G2, FUBP3, SLC7A1, CDH11, RAB32, BG541187, INIP, UACA, FOXJ2, LHX8, GDI1, MOXD1, C11orf58, ABL1, CNOT8, FAM168B, BE645154, CXXC5,
CANX, SNHG32, ARRDC3, SAV1, CDH2, TAX1BP1, APCDD1L, ITGAV, RPS8, FAM13B, SDC2, COL15A1, HNRNPC, ADARB1, PPDPF, DOK5, SNHG8, CTSK, RAB8B, BTF3L4, LARS1, KRT18, HBS1L, DENR, PPIC,
SYNE1, CCDC152, PTENP1, AFF4, SLC35E1, PKM, ABHD17A, EIF4B, AF194537, AK021804, BLTP3A, CUL3, PHAX, SEPTIN2, PHF10, EHBP1, CCNG1, AGA, PAM, KPNB1, NUDT4B, LGMN, TNFAIP6, CSRP2, NRP1,
RGS4, GOPC, FN1, AA526970, FRMD6, CD44, BMPR2, EPRS1, RUNX1, FARP1, N20927, KDM3A, DDX3X, PRSS23, COL12A1, RNASET2, MIB1, FST, SIX4, MIR503HG, ACTA2, WDR45B, DPYSL3, MRC2, MTHFD2,
SLC2A14, SASH1, CKAP4, FLNC, ARHGAP12, UBA6, HSP90B1, BG288330, EEF2, BGN, EGFR, SMARCA1, TMEFF1, LAMP1, SOCS5, XG, EXT1, TRIM2, PRSS12, SLC2A4RG, APP, SDC4, ZNF281, KCTD15, WARS1,
NFAT5, FBN1, KLC1, TM9SF3, NIPSNAP2, AEBP1, DAAM1, AA526907, TMEM119, GOLGA7, ATP10D, PXK, SCFD2, NUAK1, TUFT1, S1PR3, ANXA1, TIMP3, KDM5B, PAFAH1B1, API5, AL080232, KCTD20, KRCC1, TMEM131,
ITGB1, ABI2, CXCL12, IDS, H3P6, MXI1, AI580142, GLIPR2, RALA, NEK7, CH25H, PDIA3, RASSF8, ANKRD13A, MARCKS, RPL39, CNN3, SPARC, CREB5, YPEL5, ARHGAP18, CSF2RB, ZYX, SLC7A5, WNK1,
222288_AT, HLA-B, FGF7P3, LOC100093631, SFXN3, CD63, MAP3K20, GHITM, NFE2L1, SOCS6, SPATA18, 219054_AT, ZNF503, TGM2, DDOST, UBE2E3, ADGRL2, LIN7C, PSME4, TARS1, MEST, HNRNPR, HSPA9, PRKG1, AW242820,
RAPH1, TLK1, GNS, NDFIP2, CREB3L2, COL6A2, FXR1, TAOK1, EID1, PFDN4, PTGES3, HOMER1, PNMA1, CDK13, PBRM1, SCAF11, TTC3, HNRNPA0, WWTR1, USP32P2, FBXO11, F2RL2, LACC1, STAM2, ANKMY2,
GADD45A, CEP170, DENND5A, SRGAP2B, IGF1R, MBTPS2, SNX9, DDR2, 235493_AT, CDK17, SARS1, LOX, SCRG1, AI139993, SCAMP1, BTF3, WWC2, SUMF1, DICER1, CALU, SLC35E2B, NUCKS1, SULF2, FGF2, STK35,
IVNS1ABP, PTP4A2, LIMA1, SNX6, PRDX6, MMP16, ALDOA, TWIST2, C1orf198, AV700849, RHEB, AV756026, EEF1A1, MAP3K2, STC1, DERL1, RFX7, NT5E, SPIN1, AFAP1, AW301393, RBM24, PEA15, WDFY1, GBE1,
RAPGEF2, MYH10, SLC39A6, ID4, ZFP36L1, CDK2AP1, UBTD2, PDGFC, CD151, CCDC92, LATS2, P4HA1, COL5A1, TNS1, NHS, FOXD1, BNIP3, COMP, BG112263, KLF2, HSPA1B, OSBPL1A, RAB10, COL3A1, CD99,
UPF3A, BACH1, RAB18, SERPINE2, OCIAD1, TCF7L2, ATMIN, GOT1, CELF2, GLT8D2, GOLGA8H, MACIR, ZNF160, UNC119B, DPY30, ZNF703, TUBE1, AI701591, TRPS1, YAP1, PRPS1, PTPN13, ST3GAL5, RCOR3, LOC100507165,
CD164, GALNT2, GLG1, CDKN1B, PPP3CA, ANO6, ALKBH5, RAB3GAP1, SLFN5, EIF3L, MGC2752, OSMR, ALCAM, MICAL2, STK17B, DLG1, ENG, SEL1L, GOLGA6L9, AXL, ACTR2, NRDC, PCDH18, SEMA3C, ZNF217,
PDLIM7, FGD5-AS1, ANKRD11, FHL1, PTEN, SERPINH1, GOLM2, INPP4B, AAGAB, ITGA8, COL1A1, GLIS2, 237768_X_AT, IFT80, ARFGAP3, NOMO3, PSAT1, DCPH1, HAPLN1, HERPUD1, TMEM263, TRIM32, NTM, NFIC, JMY,
SH3BP5, MBOAT2, TMEM43, UBL3, LUM, NR1D1, VDR, KCTD11, TP53INP1, SH2D4A, PTGIS, RNF187, SEC23A, MIR21, VPS35, PTK7, NUCB2, TSC22D1, ZHX1, ITGA11, PRICKLE1, TNFSF4, UBE2D3, NR2F2, IGFBP3,
SPOCK1, MEGF6, TSLIG2, NBPF10, ZNF770, SMYD3, NPEPPS, MBNL1, HLA-A, ABI1, PLAUR, RAP2B, TMSB4XP8, COPZ2, HIVEP1, CLN8, RAB6A, PKIG, ECM1, ESYT1, CRABP2, PDGFRA, ITGA4, TMEM237, CAMK2D,
PCDHGA1, FAS, ACTR10, SIPA1L2, PSG6, FBLN2, C1R, OPCML, THBS4, BIRC6, SMAP1, DARS1, RAB34, KCNQ5, AMZ2, ANTXR2, TNFRSF12A, METAP2, HNRNPDL, CSNK1G3, UBXN4, BHLHE40, MMP2, FAM162A, GARS1,
BORCS7, KRTAP2-3, PLXNA1, PGAM1, EDIL3, VLDLR, ETV1, SGCD, ZNF521, CCDC6, RAB3B, SLIT2, AI457965, HLA-J, MYO1D, RCAN1, BF591288, EMC10, LAMC1, BET1, NET1, MMP1, ZDHHC17, RBPJ, ENPP2,
NADK2, EXOSC6, CTSA, ATF2, FLG, MAP1LC3B, TGOLN2, GSK3B, NCKAP1, MALAT1, CSDE1, HSPA5, XIAP, PDLIM2, DTWD1, NFATC4, C6orf62, LOC100507248, ARLN, GJC1, SLC39A10, FSTL1, DCBLD2, C11orf96, CCNI,
SPDL1, SNX30, LRRC15, PRKCA, HP1BP3, GDF15, ZNF827, DAB2, AW972765, AI816849, ZFAND5, TBC1D20, INHBB, ZC3HAV1L, DRAM1, RHOQ, TPM4, SLC5A3, CAST, DDIT3, RTF2, ENO2, PTPRF, IQCJ-SCHIP1, POSTN,
MEX3B, TGFBR1, DDX47, SUDS3, BDNF, COPRS, RAD23B, AA703280, SCYL2, EEF1A1P9, IARS1, CLSTN1, CADM1, IER3, CRNDE, HSF2, SYNC, HCFC2, RAB6C, LAMB1, KHDRBS1, GJA1, KIDINS220, YWHAZ, EIF1,
SEC63, ELN, MN1, EVA1A, CEBPG, CGGBP1, PCBP2, SYNPO2, HSPA8, SUMO1, FIBIN, CNTN3, LAPTM4A, PNISR, CDK19, FAP, PBX1, LOC100288142, SLC20A1, ZNF655, FBXO9, PLIN3, DIO2, DAG1, CAPRIN1,
EPB41L4A-AS1, CLIC4, MED13, STRN3, POLR2B, DPYSL2, RYK, RECK, UNC5B, CLIP1, DHX40, C1S, THBS1, KCND3, YES1, PLOD2, SUB1, TCEA1, RNF145, ANXA7, QNG1, C11orf24, RBMS1, GFRA1, P3H1,
MT-CO1, MAP1A, KLHL5, ZBTB4, MARVELD1, SYNPO, B2M, ADAM12, INHBA, FUS, CDH13, SEC31A, BTG1, ANKIB1, ZMIZ1, AA732944, BF512028, COXFA4L2, SERTAD4, MAP2, MAB21L1, PSAP, ARID2, PPIB, KDM4B,
RNF6, CALD1, SERBP1, KMT2E, NONO, DEK, AI827550, FRMD4A, ADD3, CSRP1, TSC22D2, PDE4B, OAZ2, TMEM158, CTNND1, RSL24D1, DESI2, RORA, CEP170P1, MYBL1, MIR100HG, DNAJA1, NR3C1, SLC22A23, CILK1,
SGK1, COL6A1, RASA1, IBTK, ARPC5, CD55, BMP2K, ZYG11B, PAK2, ASXL2, ACVR2A, REXO2, PSD3, CDKN2B, RFLNB, NORAD, AI743607, PTGS2, FKBP9, CLMP, CIRBP, GAPDH, COCH, CTHRC1, KRT34,
S100A4, XIST, N90870, PDZRN3, BCAT1, ID2, MYO1B, MEIS2, NRIP1, RAC1, TET3, MARCHF6, ACAP2, HDGF, TRIO, NFIB, MPRIP, SMS, TNC, EIF5, ZNF664, CPE, DLC1, BMERB1, RAB31,
DKK2, PFKFB3, FAM168A, THBS2, MYDGF, OTUD4, SERTAD2, PLEC, CDKN1A, RPN2, RB1CC1, TMED7, SLC25A6, HLA-G, MYH9, VEGFA, GPC6, ZMYM2, PDK1, SRXN1, FNIP2, SRSF5, MXRA8, DDAH2

Down-regulated or lower (639):
216342_X_AT, 217249_X_AT, 227278_AT, AA243143, ACTB, ACTG1, ADAM10, ADAMTS1, ADAMTS2, ADH1B, ADI1, ADM, AFF1, AHNAK, AHR, AI093492, AI492388, AI917494, AK4, ANGPT1, ANKRD1, ANLN, ANP32A, ANP32B, ANXA2,
ANXA2P2, AOX1, AP2S1, AQP1, ARF4, ARL6IP5, ARPC3, ASAH1, ATP1B1, ATP1B3, ATP5F1A, ATP5F1B, ATP5F1C, ATP5F1E, ATP5IF1, ATP5MC3, ATP5ME, ATP5MF, ATP5MG, ATP5MK, ATP5PB, ATP5PD, ATP5PF, ATP6V0E1, AV726646,
AW084125, B3GALT2, B4GALT1, BBX, BE312027, BEX3, BF063657, BF112006, BMP6, BOLA3, BRK1, BTBD1, BUB3, C12orf57, C1QBP, CALM1, CALR, CAMK2N1, CAP1, CAPZA1, CAV1, CAV2, CBX5, CCBE1, CCN2,
CCN4, CCND1, CCT5, CCT7, CCT8, CD47, CD59, CDIPT, CEBPD, CERS6, CFHR1, CFL1, CHCHD2, CHCHD7, CHST2, CKS2, CLEC3B, CLIC1, CLTA, CNIH4, COL11A1, COL4A1, COL4A2, COL6A3, COL8A1,
COMMD6, COMT, COPS8, COPS9, CORIN, CORO1C, COX16, COX4I1, COX5A, COX5B, COX6A1, COX6B1, COX6C, COX7A1, COX7A2, COX7B, COX7C, COX8A, COXFA4, CPM, CPPED1, CRIM1, CRISPLD2, CRYAB, CSTB,
CTNNB1, CTSB, CTSC, CTTN, CXCL8, CYB5A, CYB5R3, CYBA, CYCS, CYP1B1, CYP51A1, DAD1, DBI, DCAF6, DCN, DDAH1, DDIT4, DEGS1, DKK1, DMD, DNAJB4, DNAJC1, DNAJC15, DNAJC6, DOCK5,
DSEL, DSP, DSTN, DUSP1, DUT, DYNC1LI2, EBPL, EDF1, EEF1D, EEF1G, EFEMP1, EIF3E, EIF3F, EIF3K, EIF3M, EIF4A1, EIF4A2, EIF5A, ELK3, ELL2, ELOB, ELOC, ELOVL5, EMP1, EMP3,
ENAH, EPS8, ERGIC1, ERRFI1, ETFA, FAM167A, FAM3C, FAU, FBL, FERMT2, FEZ2, FGD4, FH, FKBP11, FKBP1A, FKBP5, FOLR1, FOXN3, FOXO3, FTH1, FTSJ1, GADD45B, GAS1, GAS6, GCLC,
GCNT1, GDI2, GGH, GLO1, GLRX, GLUD1, GLUL, GNG10, GNG11, GNPNAT1, GPM6B, GPX1, GPX8, GSTO1, GTF2H5, GTF3C6, H2AC19, H2AC6, H2AJ, H2AZ1, H2BC12, HACD2, HACD3, HIGD1A, HINT1,
HIPK2, HMGB1, HMGN2, HNRNPAB, HNRNPH1, HPS5, HSD17B12, HSPB1, HSPD1, ID1, ID3, IER3IP1, IFITM2, IFITM3, IGFBP2, IGFBP7, IL1R1, IL6ST, INS-IGF2, IRAG1, IRF2BP2, IRS2, ITGA5, ITGB5, ITGBL1,
ITPRIPL2, JAG1, KARS1, KCNK6, KCTD9, KDELR2, KDELR3, KIF5B, KLF6, KLF9, KPNA2, KRTAP1-5, KRTCAP2, LAMTOR5, LDHA, LDHB, LEPR, LEPROT, LGALS1, LHFPL6, LMCD1, LMO7, LOC100288985, LOC100505584, LOC100505937,
LOC100507246, LOC100507328, LOC100507632, LOC541471, LOC595101, LPAR1, LPP, LRRC59, LSM5, LTBP1, LYPD6B, MACROH2A1, MAFF, MALSU1, MAP4, MDH2, METTL5, MGST1, MGST3, MICOS10, MME, MORF4L2, MPC2, MPLKIP, MRFAP1,
MRPL20, MRPL33, MRPL36, MRPL51, MRPS15, MRPS21, MT-CO2, MT-ND2, MT1E, MT1F, MT1G, MT1H, MT1HL1, MT1X, MYADM, MYL12B, MYL6, MYOF, N50714, NACA, NANS, NAP1L1, NCOA3, NDUFA1, NDUFA11,
NDUFA12, NDUFA13, NDUFAB1, NDUFB1, NDUFB10, NDUFB2, NDUFB4, NDUFB8, NDUFB9, NDUFC2, NEAT1, NEDD8, NEGR1, NEXN, NF2, NFKBIA, NHP2, NID1, NID2, NME1, NME1-NME2, NME7, NNMT, NOP10, NPM1,
NR2F1, NRCAM, NSA2, NTN4, NUCLEOLIN, NUPR1, OAT, OGFRL1, OMD, OPN3, OST4, OSTC, OXTR, PALLD, PALM2AKAP2, PAPPA, PAPSS2, PARK7, PCGF5, PDP1, PEDS1-UBE2V1, PERP, PFDN5, PGBD3, PGM1,
PHACTR2, PHLDA2, PIGF, PIK3C2A, PITPNM3, PLAT, PLIN2, PLP2, PLPP3, PMP22, PNN, POLR2L, POMP, PPA1, PPIA, PPP1R14A, PRDX1, PRDX2, PRELP, PSMA1, PSMA2, PSMA6, PSMA7, PSMB4, PSMB5,
PSMD14, PSME2, PTMA, PTS, PTX3, RAB13, RAB5IF, RABAC1, RACGAP1, RACK1, RAI14, RAN, RANBP1, RAP1GDS1, RASSF3, REEP5, RER1, RFTN1, RGCC, RHOB, RHOBTB3, RHOC, RNASEK, RNF115, RNF141,
ROCK1, ROR1, RPL10, RPL10A, RPL12, RPL13, RPL13A, RPL14, RPL15, RPL17, RPL18, RPL18AP3, RPL19, RPL21, RPL22, RPL22L1, RPL23, RPL23A, RPL24, RPL26, RPL27A, RPL29, RPL3, RPL30, RPL31,
RPL32, RPL34, RPL35, RPL35A, RPL36, RPL36A, RPL36AL, RPL37, RPL37A, RPL38, RPL4, RPL41, RPL5, RPL7, RPL7A, RPL8, RPLP0, RPLP1, RPS10, RPS11, RPS14P3, RPS15, RPS15A, RPS16, RPS17,
RPS18, RPS2, RPS21, RPS23, RPS24, RPS25, RPS26, RPS27L, RPS29, RPS3, RPS3A, RPS4X, RPS5, RPS6, RPS6KA2, RPS7, RPS9, RPSA, RRM2, RTL8C, RTN4, S100A10, S100A6, SAA2, SAP18,
SAR1A, SAT1, SCOC, SCUBE3, SEC13, SEC22B, SELENOH, SELENOS, SELENOW, SERF2, SERINC3, SERPINE1, SET, SF3B5, SH3BGRL, SH3KBP1, SHC1, SKP1, SLC25A3, SLC25A5, SLC35F5, SLC38A1, SLC38A2, SLC44A1, SLIRP,
SNAI2, SNAPC1, SNHG29, SNHG5, SNHG6, SNRPA1, SNRPD2, SNRPG, SNX18, SNX3, SOD1, SOD2, SORBS2, SORT1, SPATS2L, SPCS3, SPTBN1, SRGN, SRP14, SRPRB, SRSF1, SSB, SSR3, SSR4, STAT1,
STC2, STEAP1, STOM, STON1, STRAP, STUB1, SUGT1, TACC1, TAF1D, TAGLN2, TAX1BP3, TBCA, TCAF1, TCEAL3, TCEAL4, TCEAL9, TFPI, TFRC, TGFBR2, TIMM8B, TIMP1, TIPARP, TMA7, TMBIM4, TMED2,
TMEM14C, TMEM230, TMEM45A, TMSB10, TMTC1, TNPO1, TNS3, TOB1, TOMM5, TOP2A, TPM3, TRA2B, TRAK2, TRAM1, TRMT112, TRNP1, TSC22D3, TSPO, TUBA1B, TUBA1C, TUBB, TUBB2A, TUBB4B, TUBB6, TWIST1,
TXN, TXNDC17, TXNIP, TXNL4A, TXNRD1, TYMS, UAP1, UBA52, UBASH3B, UBC, UBE2E1, UBE2L3, UBE2Q2, UBR3, UFC1, UGP2, UHMK1, UQCR10, UQCR11, UQCRB, UQCRC1, UQCRC2, UQCRH, UQCRQ, USP53,
VAMP3, VDAC2, W26593, WBP1L, WEE1, WNT5A, WSB2, YBX1, YWHAE, YWHAQ, ZBTB38, ZEB1, ZFAS1, ZFP36L2

Study: GDS3071
